Gene set: POLR3K
Species: Homo sapiens
Database: Harmonizome dataset CM4AI KOLF21J CRISPRi Gene Perturbation Atlas
Description: polymerase (RNA) III (DNA directed) polypeptide K, 12.3 kDa. This gene encodes a small essential subunit of RNA polymerase III, the polymerase responsible for synthesizing transfer and small ribosomal RNAs in eukaryotes. The carboxy-terminal domain of this subunit shares a high degree of sequence similarity to the carboxy-terminal domain of an RNA polymerase II elongation factor. This similarity in sequence is supported by functional studies showing that this subunit is required for proper pausing and termination during transcription. Pseudogenes of this gene are found on chromosomes 13 and 17.[provided by RefSeq, Jul 2010] (NCBI Entrez Gene Database, 51728)
Set type: gene perturbation
Association: gene-gene perturbation associations by differential expression of gene A following perturbation of gene B
Measurement: gene expression by RNA-seq

Increased expression (359):
HDHD3, ZNF460, DSC3, UCP3, CMYA5, C4orf33, MID2, SLC1A6, POPDC3, POMGNT2, SNX32, DOCK10, TXLNA, MALL, CRAT, DHX16, COX6B2, PRRG3, MOCS3, A2M, SEMA3B, DZIP1L, UCMA, CCDC74B, TADA2A,
SHF, GPRIN1, SPMIP7, PLPP7, LGALS3, SGCD, RAB33B, ANKRD44, JRK, SELENOM, H3C6, RTL4, VAV2, MTDH, BMP4, MYRF, ELMO3, TMEM151B, PKD1L3, ECEL1, TRPC3, IQCC, SERPINA10, SIK1, KLHL32,
MAMSTR, GJA4, ZNF780A, CCDC116, HRH3, ENPP2, GALR1, SOX8, HLA-DRB1, ZNF747, HTR6, ADAMTS4, AKR7L, LTC4S, CMTR2, ZBTB48, PRTG, VAMP1, ZNF230, SUSD5, PARP12, MOAP1, RAPSN, OXTR, GSG1,
SLC2A11, GUCY2C, B3GALT4, SLC3A2, ARRDC4, SNAP25, TNFSF12, SLC37A2, FAM156A, NRAP, OPRD1, SQSTM1, CPT1B, CORT, MANEAL, PRX, SLC44A4, ASB18, ASB14, LDLRAP1, FAM86B1, CLCN2, SLC68A1, ZNF222, TSTD1,
RHCE, HEYL, FMO4, CASZ1, ASPNAT, TMEM190, MYL10, KCND1, CSK, ADORA2A, ABO, AMOT, CSAG3, XXYLT1, PLEKHA2, GPR39, SPATA31H1, SMIM47, H4C6, H2AC16, CCDC196, ODAD3, CFAP300, CALHM6, TAMALIN,
CFAP418, PLPPR4, H2BC12, POLR1H, BICDL2, GPX7, CLDN15, LTF, SOAT1, SLC35A2, ZSWIM1, RHOBTB2, TNFRSF1B, MBD6, IFIT2, IFIT5, QTRT2, PEX6, LRFN1, GPR161, LIPG, DNAI2, ZNF177, PVRIG, LBHD1,
DPF1, SCN4A, FAM78A, GDF5, GDF6, HID1, ADPRM, RGS20, ATP2B2, MTFR1L, CRACR2A, OAF, ARHGEF33, PDE12, MYH11, ZNF773, IL27RA, HAP1, PRSS12, USH1C, TMC2, ONECUT2, HGH1, KLF5, MKRN3,
TBC1D10A, WFDC3, SCX, ADAM7, CALHM3, SLC52A3, SLC52A1, CAMTA2, FRAT1, HTR1A, CLEC4G, TNFRSF25, HSD17B2, ZNF783, DXO, RASGEF1C, PKLR, NBPF9, NPIPB15, MATN3, RINL, LRRC43, NAIF1, KLHDC9, CALCRL,
DKKL1, MAP3K15, RAB27B, DQX1, AQP5, FAM222A, CAGE1, INPP4B, MROH8, FLRT2, ANKDD1B, IGSF10, KLHL10, COX5A, C19orf18, HLA-F, BCL3, BPNT1, AHRR, ADAM11, PACRG, WNT4, CCDC178, GALNTL6, GSDMD,
RILPL2, LHX8, TGFB1I1, CATIP, DNASE1L1, ZNF599, SIRPA, SIT1, UTS2R, SLC4A3, UBALD2, ZGLP1, SMIM19, TCERG1, NFKBID, TMEM37, TYMP, ATP10A, ITGA4, ELMOD1, TRPM4, ZNF763, TMEM215, ZNF641, CERCAM,
IDNK, NR2E3, EPO, TIMP4, GPNMB, EPHB6, SULT1C4, SLC51A, SLC34A2, METTL24, AMDHD2, ST8SIA2, CYP7B1, CLCNKA, ADAM20, OR2H2, ANXA9, KCNH1, AHSP, SLC10A3, LPXN, DKK2, ZNF488, ZC2HC1C, PRNP,
DNAH3, IKZF5, RHOJ, MINK1, ZKSCAN3, CSPG4, PLA2R1, CEACAM19, ZNF563, ZFP69, C3orf49, NEFH, C4orf51, RPRM, F2R, MSRB3, CD36, C5orf47, TARBP1, CTCF, NCOA7, PDHB, ERCC6L2, CLIP2, PHRF1,
RNF215, PSMD14, TXNDC12, TRIM41, BSPRY, NUDT17, METTL27, CYRIA, MPZL3, LIAT1, DZANK1, METRN, SHANK3, CDK5, HHIP, ACER2, SORBS3, AMN1, EGFL7, FSIP2, PIP5KL1, SLC37A4, ANKRD54, BIN3, HSCB,
GPC5, SMIM15, STAG1, EMC3, TRIM13, PAFAH1B3, NIBAN1, HPS1, PLXDC2, RGS7, IMMT, CADPS, ENOX1, ZDHHC19, EPHA4, GCH1, CNP, CNTNAP1, EEF1D, LDOC1, ARL14EP, PDCD4, RHBDF2, CCDC148, CEP57L1,
SLC45A4, CHCHD5, NEIL3, GLE1, CDC42, SMIM10L1, PBRM1, RNF145, YBX3

Decreased expression (252):
INF2, PMEL, CDH11, NHERF1, STAMBP, STON1, PEX13, PPARA, POLE, CPT1C, FAM111B, BAG6, HOOK2, PTS, SYNJ2, MMGT1, CYFIP1, KLHL9, CYBRD1, IFT57, RAB18, VMA21, AHSA1, ACTR1A, ARID2,
MED24, ATP6AP1, BDH1, RBM10, CRTC1, CCDC50, RYR1, ARPC1B, PLIN3, SNX2, ZNF562, MIS12, CENPK, TBXAS1, NAA40, EXOC5, ATP1A1, PSMC4, NOVA2, ZNF346, FAM221A, RCC2, MED14, TYW1B, PELO,
NCOR2, UBE4A, KIF1C, ODF2L, LNPEP, TRPC1, NDUFB11, SERPING1, ZNF514, FASTKD3, HACE1, TMEM117, ARHGAP17, SLC38A1, BCL2L12, CAPN7, ALPL, INAVA, ZNF71, OXSR1, C8orf34, TRMT44, CCDC171, RILPL1, GINS4,
C12orf56, CNOT12, SUMO1, SLCO4A1, HACD1, TFB2M, CACNG4, ERCC5, CLDND1, NUBP2, PPM1G, SLC25A51, PTDSS1, GPN1, BCKDHA, ALKBH2, THOC3, RFFL, ATP5MC1, DNAJC10, RASAL2, LMAN1, ADGRL3, CAVIN1, GPR137C,
REXO4, HACD2, AKTIP, MMAB, CHD4, ZNF486, UBE2J2, GAN, SORL1, TBC1D5, GTF3C1, KLKB1, SUZ12, PRKCI, SLC26A11, CALM1, PPP3R1, ZFYVE9, HARS2, RAB12, IMPA2, ZMYND19, ABCF3, GAA, TCHP,
NPHP3, RBBP9, ADA2, DNAAF4, DPP4, CHCHD4, CDKL1, METTL1, ACOT2, ARHGAP44, ABHD10, LRRC14, MSANTD7, CPAMD8, NKX1-2, MSRB2, AHR, LCAT, ACTN3, LEFTY2, ANXA6, AGBL3, RPUSD4, SGIP1, PLEKHH2,
HLA-DMA, ZFP30, CAMK2N2, NXF1, ZBTB38, ORMDL2, MED9, ATRIP, MICU1, CXCL6, TEX30, LYN, MICU2, AGAP1, ALDH18A1, GANAB, CDR2, CUL2, IGDCC3, TRPS1, JAZF1, PTPRD, GNA12, GOLGB1, RNPC3,
UBR7, BTBD8, KLF6, KIFAP3, AMT, ZSCAN25, GRM8, ATAD3B, SLC6A16, HLA-DOA, INPP5A, SLFN13, TMEM167B, DHRS4, TMEM87A, ZIM3, MYRFL, HES6, MFN2, MAN1A2, C1RL, RAB26, YAE1, KLHL25, KIF25,
GPAT4, BARD1, YWHAH, SH3PXD2A, MED17, PNPT1, FAT3, TRIM28, GART, INTS9, KHDRBS1, GUF1, TXNDC16, METTL23, NALF1, ARMC10, ZFAND6, IFNGR2, TSPAN12, STEEP1, ALDOA, RIMKLA, PLPPR3, HELQ, TEX2,
SLC35B2, C11orf68, NUDT12, NEK11, WDR77, GPAM, SGPP1, KIAA1143, ANKRD35, LDLRAD4, PURG, ZNF239, ADAMTS6, ZBTB9, GINS3, PHLDB2, BAZ2B, ALDH16A1, RBMXL1, TARS2, GIN1, DMD, POLDIP3, MICAL2, SKAP2,
OMD, SGK3
